CPC006 COV644 6H-dibutyryl-camp, sodium salt-10.0
Homo sapiens, Enrichr library LINCS L1000 Chem Pert

Set type: genes differentially expressed after treatment with a drug or compound
Resource: https://clue.io/

Up-regulated or higher (132):
ZNF365 RFPL2 HUS1 ZNF787 PPFIBP2 KPNB1 ZNHIT2 ITPK1 POLR1HASP PLS3 COLQ OSBPL7 UMOD AOX1 CWC25 UBAP2L FKBP1A POP5 LONP2 TCP10L3 MCF2L CALU KCNMA1 RIMS2 KBTBD11
NPHS1 PTMA ARHGAP35 RACGAP1 SLC3A2 ALDH1L1 PODNL1 ZNHIT1 MAP4K1 DOCK6 SQLE TM9SF1 LIMCH1 YIPF1 PPIA ZNRF4 PLSCR4 ARHGAP33 ZRSR2 L1CAM LOC145678 KRIT1 LOXL2 NCR3 PPP1R14B
NUDT7 PLP1 ZNF783 APOE SRPK3 CNOT3 NQO2 TBC1D30 SLC38A6 TAF1D POLR3F PRX HNRNPA3 SPINK2 MTCL1 GYG2 RPA1 PTPN22 NRP1 TLE6 PPP1R16B ZP2 KLK13 HUNK CLCNKB
LDB3 PLXNB1 PLPBP NOX4 ZNF93 GPRASP3 SERPINB3 PLSCR2 FTSJ1 ZNF407 ZPBP LAIR2 SLC30A10 PYY ITCH ABCD3 PLXNA1 ZNHIT6 PTPN21 ZNHIT3 RREB1 TCHH HAVCR1 ARHGAP22 POU5F1B
LSM14A DTNA SPICE1 PLXDC1 RPL18 ZNF79 KCND3 SSTR3 RNASEH2A PRKCI ATXN1 SPPL2B SNAPC3 PPP6R1 RHOV KHDRBS3 IMPDH1 SIGLEC8 CBLB SLC29A1 LMO4 RPA2 INO80B CTBP2 LAMP2
UCP3 SRC NRXN2 SMYD3 PODXL EN1 ZNF839

Down-regulated or lower (109):
- ABHD2 (abhydrolase domain containing 2, acylglycerol lipase)
- ADGRE5 (adhesion G protein-coupled receptor E5)
- AK2 (adenylate kinase 2)
- AKR1C1 (aldo-keto reductase family 1 member C1)
- ALDOB (aldolase, fructose-bisphosphate B)
- ALOX5AP (arachidonate 5-lipoxygenase activating protein)
- ANKRD12 (ankyrin repeat domain 12)
- AP3S2 (adaptor related protein complex 3 subunit sigma 2)
- APBB2 (amyloid beta precursor protein binding family B member 2)
- APOC4 (apolipoprotein C4)
- APPBP2 (amyloid beta precursor protein binding protein 2)
- ARID3B (AT-rich interaction domain 3B)
- ASGR2 (asialoglycoprotein receptor 2)
- ASPH (aspartate beta-hydroxylase)
- ASS1 (argininosuccinate synthase 1)
- ATF4 (activating transcription factor 4)
- ATP5MG (ATP synthase membrane subunit g)
- BBX (BBX high mobility group box domain containing)
- BCL7A (BAF chromatin remodeling complex subunit BCL7A)
- BNC2 (basonuclin zinc finger protein 2)
- BUB1 (BUB1 mitotic checkpoint serine/threonine kinase)
- CACFD1 (calcium channel flower domain containing 1)
- CADM4 (cell adhesion molecule 4)
- CALR (calreticulin)
- CASKIN2 (CASK interacting protein 2)
- CBX3 (chromobox 3)
- CCL19 (C-C motif chemokine ligand 19)
- CD55 (CD55 molecule (Cromer blood group))
- CD7 (CD7 molecule)
- CDC14B (cell division cycle 14B)
- CDH10 (cadherin 10)
- CDK2 (cyclin dependent kinase 2)
- CDK5RAP3 (CDK5 regulatory subunit associated protein 3)
- CHCHD7 (coiled-coil-helix-coiled-coil-helix domain containing 7)
- CHD9 (chromodomain helicase DNA binding protein 9)
- CHIC2 (cysteine rich hydrophobic domain 2)
- CIAPIN1 (cytokine induced apoptosis inhibitor 1)
- CIB2 (calcium and integrin binding family member 2)
- CNOT6 (CCR4-NOT transcription complex subunit 6)
- CNTNAP1 (contactin associated protein 1)
- COL11A2 (collagen type XI alpha 2 chain)
- COL18A1 (collagen type XVIII alpha 1 chain)
- COMT (catechol-O-methyltransferase)
- COQ8B (coenzyme Q8B)
- CR2 (complement C3d receptor 2)
- CRB1 (crumbs cell polarity complex component 1)
- DAG1 (dystroglycan 1)
- DAXX (death domain associated protein)
- DHRS12 (dehydrogenase/reductase 12)
- DNAJC22 (DnaJ heat shock protein family (Hsp40) member C22)
- DNAJC9 (DnaJ heat shock protein family (Hsp40) member C9)
- EAF2 (ELL associated factor 2)
- EDDM3B (epididymal protein 3B)
- EEF1D (eukaryotic translation elongation factor 1 delta)
- EIF1B (eukaryotic translation initiation factor 1B)
- EIF2B3 (eukaryotic translation initiation factor 2B subunit gamma)
- EIF4EBP1 (eukaryotic translation initiation factor 4E binding protein 1)
- EPS8L2 (EPS8 signaling adaptor L2)
- ESRP2 (epithelial splicing regulatory protein 2)
- ESRRA (estrogen related receptor alpha)
- ETV5 (ETS variant transcription factor 5)
- FAM114A2 (family with sequence similarity 114 member A2)
- FBLN2 (fibulin 2)
- FH (fumarate hydratase)
- FHL1 (four and a half LIM domains 1)
- FIRRM (FIGNL1 interacting regulator of recombination and mitosis)
- FOXJ3 (forkhead box J3)
- GP2 (glycoprotein 2)
- GRIN1 (glutamate ionotropic receptor NMDA type subunit 1)
- GTF2E2 (general transcription factor IIE subunit 2)
- H3C11 (H3 clustered histone 11)
- HADHA (hydroxyacyl-CoA dehydrogenase trifunctional multienzyme complex subunit alpha)
- HBS1L (HBS1 like translational GTPase)
- HDGFL3 (HDGF like 3)
- HNRNPH2 (heterogeneous nuclear ribonucleoprotein H2)
- IGFBP1 (insulin like growth factor binding protein 1)
- KAT6A (lysine acetyltransferase 6A)
- LIPA (lipase A, lysosomal acid type)
- MBNL1 (muscleblind like splicing regulator 1)
- MYCBP (MYC binding protein)
- NFE2L2 (NFE2 like bZIP transcription factor 2)
- NPRL2 (NPR2 like, GATOR1 complex subunit)
- PIK3C2B (phosphatidylinositol-4-phosphate 3-kinase catalytic subunit type 2 beta)
- PLPP1 (phospholipid phosphatase 1)
- PNKP (polynucleotide kinase 3'-phosphatase)
- POLG2 (DNA polymerase gamma 2, accessory subunit)
- PRKCQ (protein kinase C theta)
- QTMAN (queuosine-tRNA mannosyltransferase)
- RAB3A (RAB3A, member RAS oncogene family)
- RBM48 (RNA binding motif protein 48)
- RIPPLY3 (ripply transcriptional repressor 3)
- RNH1 (ribonuclease/angiogenin inhibitor 1)
- SLC2A6 (solute carrier family 2 member 6)
- SNX6 (sorting nexin 6)
- SPP1 (secreted phosphoprotein 1)
- SRC (SRC proto-oncogene, non-receptor tyrosine kinase)
- STK10 (serine/threonine kinase 10)
- STX4 (syntaxin 4)
- TBP (TATA-box binding protein)
- TCERG1 (transcription elongation regulator 1)
- TGFBR2 (transforming growth factor beta receptor 2)
- TJP1 (tight junction protein 1)
- TMEM230 (transmembrane protein 230)
- TMEM74B (transmembrane protein 74B)
- TNFRSF21 (TNF receptor superfamily member 21)
- UBE3B (ubiquitin protein ligase E3B)
- VPS51 (VPS51 subunit of GARP complex)
- ZMYM2 (zinc finger MYM-type containing 2)
- ZNF79 (zinc finger protein 79)
